Gene list: Bundles hair key selected proteins, PMC4571333 (Table1)
Species: Homo sapiens
Database: Enrichr library Table Mining of CRISPR Studies
Study: PMC4571333
Set type: hits from tables of published CRISPR screens

Genes (24):
ACTB, ACTG1, ANXA5, ATP2B2, CAPZ, CDH23, EPS8, EPS8L2, ESPN, FSCN2, MYO15A, MYO1C, MYO1H, MYO3A, MYO3B, MYO6, MYO7A, PCDH15, PLS1, PTPRQ, RDX, USH1C, USH1G, WHRN
